# Cns-Infiltrating Tox-Sufficient Ot-1 Odc-Ova GSE93804 1

Organism: Mus musculus
Source: Enrichr library RNAseq Automatic GEO Signatures Mouse
Set type: genes differentially expressed between conditions of a GEO RNA-seq study

Up-regulated or higher (250):
Golm1, 1700025G04Rik, Pde2a, Ifngr1, Trgc2, Tmem37, Gpr160, Abcb1b, C9orf72, 1110032F04Rik, Dkkl1, Septin11, Clnk, Spata13, Miga1, Trav15-2-dv6-2, Nrarp, Ggta1, Rnf157, Smad7, Pacsin2, Ggt1, Itga1, Cnbd2, Cmklr1,
Dapk2, Serpinb6b, Eomes, Sema6d, Gramd4, Cyfip1, Prf1, Dusp3, Cdkn1a, Sec24d, Hip1, Arhgap21, Ccr5, Iqgap2, Stat3, AIM1, Ctla2b, Asph, Arl14ep, Sytl2, Itgam, Fgl2, Yes1, Lrrk1, Creb3l2,
Lilrb4a, Itpripl2, Asap2, Havcr2, Tstd3, Lgals3, Tm6sf1, Kcnn4, Tagln2, Inppl1, Filip1, Tshz3, Esm1, Syk, Gpr155, Pink1, Matk, Trp73, Klri2, Crip1, Ube2j1, Ctnna1, Syce1, Gnptab, Napsa,
Chn2, Vash1, Ldaf1, Trdv4, Racgap1, Anxa1, Cpd, Itgb7, Cerk, Ncf4, C1qtnf6, Nedd4, Vim, Ern1, Il2rb, Abcb1a, Ece1, Ank3, Dusp4, Sntb1, Gzmf, Cnnm2, Bmp2k, Itgav, Osbpl3,
Coxfa4l3, Naip2, Plac8, Id2, Gzmm, Plxnc1, Trgv4, Myadm, Trdv5, Rasal2, S1pr1, Mxi1, Adam9, Prmt2ip, Serpinb6a, Ust, Abcb9, Adss1, Klre1, Irf8, Chd9, Gzma, Fcer1g, Klrg1, Klrb1c,
Scart1, Kcnj8, Dennd11, Fhl2, Dap, Slc30a1, Tubb6, Trgv2, Lyn, Cemip2, 2810025M15Rik, Gsap, Gzmc, Crip2, Cd200r4, Vcl, Cd44, Smpdl3b, Srgap3, Selenon, Ly6a2, Npc1, Sgk1, Mt2, Rpl39l,
Sema4f, Dnajb13, Klrk1, Camk2b, Cxcr4, Bsn, Rrad, Eif2ak3, Ptpn12, Itgb3, Arhgap18, Tent5a, Gzmk, Spry2, Dyrk3, Anxa2, Cyp4v3, Acss2, Nt5e, Irak3, Rell1, Mpp1, Akr1c13, Epas1, Rgs8,
Klra3, Golim4, Tnfrsf9, Metrnl, Il12rb2, Gm16867, Bag3, Klrb1b, Scart2, Glipr1, Gm6637, Rgs16, Gm3052, Adgre5, Prkce, Trgc4, Lhfpl2, Klra5, Gzmb, Plxdc1, Klrd1, Gpc1, Qrfp, Ca5b, BC022687,
Hes1, Adrb2, Dstn, Setbp1, St3gal6, Rhoq, Chst11, Fam20a, Myo1e, Cd244a, Acoxl, Itgax, Srxn1, Rras2, Fam78b, Mcoln2, Fgr, Tmem109, Samd3, F2r, Capn2, Ndfip2, Lgals1, Adam8, Trgv1,
Plcg2, Unc5cl, Ell2, Fasl, Serpinb9b, Cx3cr1, Errfi1, Trgc1, Plekha2, Trdc, Fcgrt, Nhsl2, Plekhm3, Txnrd1, Mphosph6, Idi1-ps1, Cd93, Entpd1, Cdk5rap1, Tnfsf4, Ostf1, St6gal1, Sv2c, Kcnk6, Lilrb4b

Down-regulated or lower (249):
2410002F23Rik, Abca3, Abhd8, Adamts6, Adgrl1, Aff3, Afp, Agpat3, Agrn, Ahr, Als2cl, Asb13, Atm, Atp10d, Atp1b1, Atp9a, Bicdl1, Bst2, Btla, C1qc, C920009B18Rik, Carmil2, Casp1, Casp3, Casp4,
Ccdc6, Ccr7, Ccr8, Ccrl2, Cd247, Cd274, Cd4, Cd40lg, Cd5, Cd6, Cd86, Cenpa, Chchd10, Chd3, Ckb, Clec2i, Cmpk2, Cpm, Crybg2, Ctso, Daxx, Dclk2, Ddb2, Ddr1, Ddx60,
Dennd2d, Dhx58, Dop1b, Dpy19l3, Dyrk2, Enpp1, Ephx1, Eps8l1, Erbb3, Erdr1x, Farp1, Fchsd2, Fnbp4, Frmd4a, Gbp10, Gbp4, Gbp6, Gbp8, Gbp9, Gca, Gm5421, Gm5616, Gm6741, Gm7332, Gsn,
Gstt2, Gstt3, Gypc, H2-Oa, H2-Ob, H2-T10, H60b, Hdac7, Helz2, Herc6, Hivep3, Hmgb1-ps8, Hmgn1, Hook2, Hsd17b8, Icos, Ier5, Ifi208, Ifi209, Ifi213, Ifi27l2a, Ifi44, Ifih1, Ifit1, Ifit1bl1,
Ifit3, Ifit3b, Ifnar2, Iigp1, Ildr1, Inpp4b, Irf7, Isg15, Itm2a, Izumo1r, Jup, Kat2a, Lef1, Lmbr1l, Ltb, Man2a2, Map7, Max, Mettl27, Mid1, Mitd1, Mkrn2, Mob2, Mrgbp, Mx2,
Naa20, Nckap5l, Nfatc1, Nfkbia, Nisch, Nnt, Myc, Nrp1, Nt5c3, Nxpe3, Oas1a, Oas2, Oas3, Oasl1, Oasl2, Pacsin1, Parp3, Patj, Pcsk4, Pde11a, Pde1b, Phf11c, Phf11d, Piezo1, Pim2,
Plekhg2, Plscr1, Pml, Pou6f1, Prelp, Prrt1, Prss2, Ptpn13, Pwwp3a, Rab4a, Rai1, Ralgps2, Rasgef1b, Rere, Rftn1, Rnf213, Rps15a-ps7, Rsad2, Rtp4, Sdc3, Selenow, Serpina3g, Sfmbt2, Sh2b3, Slamf1,
Slamf6, Slc15a2, Slc25a22, Slc35g1, Slc37a1, Slc41a1, Slfn1, Slfn5, Slfn8, Snx20, Sos1, Spin4, Spry1, Stambpl1, Stat2, Stoml1, Syne2, Synpo, Tacc2, Tagap, Tcf7, Tef, Tespa1, Tgif2, Thrb,
Timeless, Tlr7, Tmem181a, Tmem181b-ps, Tmem268, Tnfrsf25, Tnfrsf26, Tox, Tox2, Trafd1, Trav12-2, Trav12-3, Trav13-1, Trav17, Trav19, Trav3-3, Trav4-3, Trav4-4-dv10, Trav5-4, Trav6-7-dv9, Trav8-2, Trav9-2, Trav9-4, Trdv1, Trim21,
Tspan3, Ube2l6, Usp45, Vamp1, Vars1, Vipr1, Vmn1r65, Vmn2r96, Wls, Xaf1, Xlr4c, Xylt2, Ypel2, Zbp1, Zc3h12d, Zcchc2, Zfp36l1, Zfp512b, Zfp683, Zfp710, Zfp827, Zfp831, Zfp949, Znfx1

Study: GSE93804
